# Niclosamide (olamine)_Hs 766T

Organism: Homo sapiens
Source: Harmonizome dataset Tahoe Therapeutics Tahoe 100M Perturbation Atlas
Set type: drug perturbation
Association: gene-drug perturbation associations by differential expression of gene following drug perturbation
Measurement: gene expression by RNA-seq

Niclosamide (olamine) perturbation in Hs 766T cell line (Tahoe Therapeutics)

Increased expression (100):
NDRG1, FLNB, TRIO, HSP90B1, GPRC5A, MEF2A, ANXA1, ADAMTS16, AHNAK, OGA, HSPA5, CEMIP, MYOF, KRT17, FTH1, CANX, LOC112694756, ESYT2, MINDY2, ENO1, EZR, SEC31A, H1-0, EMP1, PGK1,
KDM3A, DHRS3, MBNL2, COPB1, ITGA2, PHLDB2, KIAA1217, PLEC, PDGFB, TMSB10, CALR, LOXL2, SRP54, NAMPT, MYH9, TTC3, SUCO, GOLGA2, PRELID2, ITCH, GOLGA4, SCD, AKAP9, TMF1, ANKIB1,
SLC6A6, ANLN, ARHGEF10, ARL6IP1, ACBD3, NAV2, LMAN1, HLA-E, FLNA, HM13, COG6, RAI14, KIF16B, HDLBP, DLG1, CUL4B, ZNF292, MXI1, SLC2A1, FSCN1, SBF2, EEF2, HOOK2, ASPH, SQLE,
SLC25A37, HELZ, TNIP1, PPFIBP1, DUSP6, CLU, ATP1B1, STC1, POLR2A, ARFGEF2, GAPDH, EFHD2, CALU, TGM2, PDK3, FN1, ARRDC3, FNIP1, SEMA4B, NRIP1, PJA2, CD99, ZCCHC7, ETS1, HERC3

Decreased expression (100):
- CD55 (CD55 molecule (Cromer blood group))
- TIMP3 (TIMP metallopeptidase inhibitor 3)
- IL1RAPL1 (interleukin 1 receptor accessory protein like 1)
- PALM2AKAP2 (PALM2 and AKAP2 fusion)
- PDE4D (phosphodiesterase 4D)
- B2M (beta-2-microglobulin)
- HSP90AA1 (heat shock protein 90 alpha family class A member 1)
- DPYD (dihydropyrimidine dehydrogenase)
- BCAR3 (BCAR3 adaptor protein, NSP family member)
- POTEF (POTE ankyrin domain family member F)
- TXNRD1 (thioredoxin reductase 1)
- RASAL2 (RAS protein activator like 2)
- ALCAM (activated leukocyte cell adhesion molecule)
- SULF2 (sulfatase 2)
- HSPH1 (heat shock protein family H (Hsp110) member 1)
- HLA-B (major histocompatibility complex, class I, B)
- ZSWIM6 (zinc finger SWIM-type containing 6)
- RALY (RALY heterogeneous nuclear ribonucleoprotein)
- YWHAB (tyrosine 3-monooxygenase/tryptophan 5-monooxygenase activation protein beta)
- GNB1 (G protein subunit beta 1)
- ACTN4 (actinin alpha 4)
- PLS3 (plastin 3)
- SLC35F3 (solute carrier family 35 member F3)
- TPT1 (tumor protein, translationally-controlled 1)
- MAP4K4 (mitogen-activated protein kinase kinase kinase kinase 4)
- PDLIM5 (PDZ and LIM domain 5)
- PICALM (phosphatidylinositol binding clathrin assembly protein)
- RAB7A (RAB7A, member RAS oncogene family)
- SIK3 (SIK family kinase 3)
- PITPNB (phosphatidylinositol transfer protein beta)
- IFI44L (interferon induced protein 44 like)
- IFI27 (interferon alpha inducible protein 27)
- LMO7 (LIM domain 7)
- RIGI (RNA sensor RIG-I)
- IFI6 (interferon alpha inducible protein 6)
- RPS21 (ribosomal protein S21)
- PTK2 (protein tyrosine kinase 2)
- ANO1 (anoctamin 1)
- KCNK1 (potassium two pore domain channel subfamily K member 1)
- DIAPH1 (diaphanous related formin 1)
- ZC3HAV1 (zinc finger CCCH-type containing, antiviral 1)
- SAMD9 (sterile alpha motif domain containing 9)
- RABGAP1L (RAB GTPase activating protein 1 like)
- EIF4G3 (eukaryotic translation initiation factor 4 gamma 3)
- LRRFIP1 (LRR binding FLII interacting protein 1)
- LRP1B (LDL receptor related protein 1B)
- IPO7 (importin 7)
- ARPC5 (actin related protein 2/3 complex subunit 5)
- CDK6 (cyclin dependent kinase 6)
- PALLD (palladin, cytoskeletal associated protein)
- CRY1 (cryptochrome circadian regulator 1)
- ZFAND3 (zinc finger AN1-type containing 3)
- KCTD12 (potassium channel tetramerization domain containing 12)
- NEK7 (NIMA related kinase 7)
- RCOR1 (REST corepressor 1)
- FTL (ferritin light chain)
- LY6E (lymphocyte antigen 6 family member E)
- DDAH1 (dimethylarginine dimethylaminohydrolase 1)
- SLC7A11 (solute carrier family 7 member 11)
- FOSL1 (FOS like 1, AP-1 transcription factor subunit)
- IGF2 (insulin like growth factor 2)
- LRRC8A (leucine rich repeat containing 8 VRAC subunit A)
- EGR1 (early growth response 1)
- HMGA2 (high mobility group AT-hook 2)
- CALB1 (calbindin 1)
- CDK17 (cyclin dependent kinase 17)
- EIF2AK2 (eukaryotic translation initiation factor 2 alpha kinase 2)
- HSPD1 (heat shock protein family D (Hsp60) member 1)
- RPS24 (ribosomal protein S24)
- WARS1 (tryptophanyl-tRNA synthetase 1)
- PMAIP1 (phorbol-12-myristate-13-acetate-induced protein 1)
- GBE1 (1,4-alpha-glucan branching enzyme 1)
- BRIP1 (BRCA1 interacting DNA helicase 1)
- HSPG2 (heparan sulfate proteoglycan 2)
- HMGA1 (high mobility group AT-hook 1)
- FOXP1 (forkhead box P1)
- SP100 (SP100 nuclear body protein)
- ACTG1 (actin gamma 1)
- B4GALT5 (beta-1,4-galactosyltransferase 5)
- LAMC2 (laminin subunit gamma 2)
- IFIT2 (interferon induced protein with tetratricopeptide repeats 2)
- HIVEP2 (HIVEP zinc finger 2)
- ZFP36L1 (ZFP36 like 1 zinc finger CCCH-type)
- ISG15 (ISG15 ubiquitin like modifier)
- IFI44 (interferon induced protein 44)
- GRB10 (growth factor receptor bound protein 10)
- PPDPF (pancreatic progenitor cell differentiation and proliferation factor)
- LUZP1 (leucine zipper protein 1)
- KCNMA1 (potassium calcium-activated channel subfamily M alpha 1)
- DHX9 (DExH-box helicase 9)
- SFPQ (splicing factor proline and glutamine rich)
- AKAP13 (A-kinase anchoring protein 13)
- IFIT3 (interferon induced protein with tetratricopeptide repeats 3)
- MTAP (methylthioadenosine phosphorylase)
- CPNE8 (copine 8)
- NFKB1 (nuclear factor kappa B subunit 1)
- ARHGAP26 (Rho GTPase activating protein 26)
- ABLIM1 (actin binding LIM protein 1)
- ECE1 (endothelin converting enzyme 1)
- SOX5 (SRY-box transcription factor 5)
